# CDK6 knockdown 96h MCF7

Organism: Homo sapiens
Source: Enrichr library L1000 Kinase and GPCR Perturbations
Set type: genes differentially expressed after knockdown, knockout, mutation or overexpression of the named gene
Resource: https://clue.io/

Up-regulated or higher (300):
NPHP4, ABCD1, MCF2, TAF13, DIP2C, TRMT2A, MAPK4, SCUBE3, COL6A3, THAP4, WARS2, KRT85, KLHL35, GRM7, B3GALT5, EPS15L1, MTARC2, INO80D, ZNF197, CNNM2, MEPE, RPL4, MAPK8IP1, ACTN2, APOBEC2,
COPE, DNAAF1, VASH1, ZNF174, MYO10, TAP2, SLC38A10, RNF126P1, NOL7, UBTD1, EEF1G, KIAA0753, SLC28A1, KRI1, HOXA3, AFF2, ZNF688, OPRK1, RGS6, PDZD7, LRIT1, MRPS11, ZBTB7A, MICA, LHX3,
TEX41, NTSR2, CAPN10, LOC440792, TSHZ2, RPS13, ADCY9, NR1H4, KRT8P12, PRPH2, MAGEA10, H2BC7, TBR1, GML, AAK1, CDK20, SIRT7, KCNA10, FICD, MAP3K13, AKAP9, ADAMTS20, LOC100131510, NOS1AP, RPAP1,
QARS, RPL13, RGS12, FOXN1, RPL30, KLHL22, ZXDB, PIAS3, CDKN2A-AS1, GSTK1, RPL13A, UBC, XPO7, OR2H2, SOX21, LRRC3, AVPI1, NPY6RP, ZSCAN32, QPCTL, DUX4L8, SYF2, MYO1C, RPLP1, RAX,
C22orf31, SDC1, GRIA3, CADM3, EWSR1, TNFSF8, RARB, C14ORF56, ATXN7L1, RPS8, PRDM1, SRSF8, GBF1, EAPP, HOXA2, CCDC70, FDFT1, RPL7A, RECQL5, TPT1, TIMM22, ERC1, EDRF1, HPS6, PRR34,
S1PR5, WRNIP1, TNP2, CNOT4, CRIP1, ZNF75D, PPIL2, KCNK13, MIF, DCUN1D1, PCDHGA8, DGKQ, CEP162, CCN4, KIR3DX1, IFRD1, HIF3A, SUPT7L, MYEF2, HCRTR1, P3H3, TBX1, IMP4, SUGP1, WNT3,
MIP, PADI3, FFAR3, SDK2, RAD54L2, KLK15, PLEKHA6, DBT, OR7C1, RAD52, STK38, C9ORF38, KRT8, RPL23A, CAV3, LSM6, MEAK7, GRIN2B, ASXL1, TJP3, GABRQ, RPL37, OPN1SW, IFT54, RAB3IL1,
DNAH6, PIK3R2, REN, PES1, CCAR2, PRPF3, EGOT, TUBA8, GPR52, TEX28, OSBPL2, CCR8, CLSTN2, AQP2, EBAG9, CHRNA4, SACK1E, MAP2K5, HSD3B1, GTF3C2, BZW2, NIPAL3, SLC6A20, ZP2, PPP2R5A,
INSL6, GH2, CHRND, RFX1, S100G, SCARB1, CRYM, ARAP1, MOCS2, FMOD, SMPD2, EMC2, SLC4A2, CCDC57, TGM5, SPP1, OCLM, GPR173, MTMR10, QTGAL, CYP2C18, ZNF580, ASB9, RIPOR2, FBXL15,
HIVEP3, ZFHX2, RAB8A, MAST1, MMACHC, CCDC40, TTC22, TLR4, EPB41L5, HOXA6, CMA1, RPS15, SBF1, HEMK1, XIST, PTGER1, DDX21, DHRS7, NOVA2, HSPA1L, GMPPA, KRT19P2, MROH9, RPL7, GRIN2C,
RAP1B, CRYGA, MTO1, DMWD, RPL6, XPNPEP1, MRPL35, GARRE1, ENTREP3, CROCC, PTEN, PCDHB1, CXCR5, FCRL2, MACF1, WNT6, GDAP2, FLJ20712, NOTCH3, TTC12, CCN6, CCNK, ABCA7, CKMT2, RPS27,
HLA-DRB4, SPTBN5, GEMIN7, HARS1, LOC100131532, HBB, CYP2C9, GNL3, RDH16, PDE12, TNNT3, PPP2R5D, H4C7, VPS53, ZNF471, HR44, MYO15A, PRKD1, RPS18, MTNAP1, ATPAF2, HES2, RXFP3, GHRHR, LOC202181

Down-regulated or lower (300):
AARSD1 ABCE1 ABHD17A ACTG1 ADAM30 ADAM5 ADAMTSL4 ADD1 ADPRH ADRA1A AKAP3 ANAPC1 ANKMY1 ANKRD36BP2 AP1AR APBB1 APC2 APH1A ARMC7 ATP5F1E B3GAT1 B3GNT2 BOLA1 BRPF1 BSG
BTBD3 BTF3 C13ORF41 C1orf159 C2CD5 C2orf72 C3orf36 C9orf40 CADPS CARF CBL CCDC106 CCDC28B CCHCR1 CCNI CCNT2 CD226 CD46 CD6 CDC14A CDH1 CDK5R2 CDY1 CENPI CENPO
CER1 CERS6 CFL1 CGGBP1 CGRRF1 CHMP4A CHRNE CLK2 CRABP2 CRCP CRYGB CSDE1 CSN1S1 CSNK1G1 CSTF2T CTDP1 CTLA4 CYLC1 DCAF17 DCLK1 DDX39A DMC1 DMTN DOCK5 DONSON
DPF1 DPY19L1P1 DSCC1 DSTNP2 E2F6 EIF2AK3 EIF4EBP2 EMX1 EPB41L2 EPHA4 ESF1 EXOC6B FABP2 FAM184A FBXO22 FIRRM FMO6P FOXM1 FRYL FUT5 FUZ GABARAPL3 GALR1 GARNL3 GATA3
GDF15 GFM1 GLRA1 GLRA3 GNL3LP1 GNS GTF3A GUCA1B H2AX HAND1 HIGD2A HMOX2 HOXD11 HRH3 ICMT IFNA10 IFNA7 IKZF2 IL25 INPP1 INPP5E IQSEC3 KATNA1 KCNC2 KCND1
KCNQ4 KHSRP KIF15 KIF24 KIF2A KLF17P1 KLHL23 KLHL7 KMT5A KNL1 KNTC1 KRIT1 KRT1 KRT83 KRT84 L1TD1 LGALSL LHCGR LINC01565 LLPH LMNB2 LMTK2 LOC100287483 LOC100507284 LPAR2
LRP1B LRP2BP LRRC14 LSM5 LSR LTA LUZP4 MAP3K9 MARK2 MASP1 MBOAT7 MCF2L2 MED16 MED31 MEX3D MFN1 MIS18A MRPS16 MTA1 MYO7B N4BP3 NDUFAF5 NDUFB4 NHP2 NPHP1
NSD3 NSL1 NUP62 NUP85 OARD1 OGG1 OR12D2 OR2F1 OR7E24 PAPOLG PARD3 PARP11 PAX7 PBX2 PDE6A PDPR PEX1 PFDN6 PHF2 PIDD1 PIGH PIGQ PIWIL1 PKNOX1 PLA2R1
PLK4 PLPBP POLR2D POLR2I POU4F2 POU6F1 PPDPF PPIG PPP1R12B PPP1R8 PPP3CB PPP4R3A PRDM13 PRRG2 PSMB8 PSME4 PTGIS PTPN22 RACGAP1 RAD17 RANBP2 RBBP9 RBM48 RFC4 RIF1
RNASEH2B RND2 RNF170 ROM1 RPAIN RPL12 RPL18 RPL35 RPS28 RRP1 S100B SCAPER SCD5 SCNN1D SCRG1 SENP5 SERGEF SF3A3 SGCB SIVA1 SLC19A1 SLC25A21 SLC25A31 SLC41A3 SLC4A1AP
SLC9A7 SMARCAL1 SMIM8 SPAG7 SPEN SPO11 STAMBPL1 STAU2 STK25 STMN1 TACR1 TCF3 TCP1 THOC1 TIAM1 TIMM9 TLK1 TLK2 TM7SF3 TMEM238L TNPO2 TOR1A TPSD1 TRIM21 TRMT9B
TTPA TUBBP5 UBE2V2 UBR4 UCN ULBP1 ULK4 USP33 UTF1 VPS13D WDR25 WDR4 WNT16 WTAP WWTR1 YES1 ZBTB3 ZBTB39 ZIC4 ZMYM4 ZNF227 ZNF239 ZNF267 ZNF576 ZNF83
